# BRD-K75999307_NCGC00182357-01_VCAP_24.0_h_10.0_um

Organism: Homo sapiens
Source: Harmonizome dataset LINCS L1000 CMAP Signatures of Differentially Expressed Genes for Small Molecules
Set type: small molecule perturbation
Association: gene-small molecule associations by differential expression of gene following small molecule perturbation
Measurement: gene expression by L1000 assay

Increased expression (58):
1060P11.3 AARS1 ABCC3 ABCC5 AKR1B10 AKR1C1 AKR1C2 ALDH3A1 ATP1B1 C6orf62 CBR1 CBR3 CCNG2 CDC25B CDKN1A CLIC4 CYP1B1 DDIT4 DSP EFS EIF5A ENPP1 FTH1 G6PD GCLM
HMOX1 ID3 KIF14 LMO4 LPAR1 LYPD1 MARCKS ME1 MMP7 MTHFD2 NQO1 PGD PLIN2 POLD4 PRKACB RASGRP3 RIT1 S100P SCGB2A2 SDCBP SLC7A11 SQSTM1 STC2 TALDO1 TENT5A
TLE1 TNPO1 TSPAN13 TUBB2B TXNRD1 UCHL1 UCP2 UGDH

Decreased expression (31):
- ACOT7 (acyl-CoA thioesterase 7)
- ACP3 (acid phosphatase 3)
- B3GNT1
- C1orf116 (chromosome 1 open reading frame 116)
- CHERP (calcium homeostasis endoplasmic reticulum protein)
- COG7 (component of oligomeric golgi complex 7)
- CPA3 (carboxypeptidase A3)
- CRYM (crystallin mu)
- CYP4B1 (cytochrome P450 family 4 subfamily B member 1)
- DKK3 (dickkopf Wnt signaling pathway inhibitor 3)
- GRWD1 (glutamate rich WD repeat containing 1)
- HOXA10 (homeobox A10)
- ICMT (isoprenylcysteine carboxyl methyltransferase)
- IFITM3 (interferon induced transmembrane protein 3)
- LGR5 (leucine rich repeat containing G protein-coupled receptor 5)
- MAGEA3 (MAGE family member A3)
- MAGEA6 (MAGE family member A6)
- MCM2 (minichromosome maintenance complex component 2)
- MCM4 (minichromosome maintenance complex component 4)
- NEFH (neurofilament heavy chain)
- NFE2L3 (NFE2 like bZIP transcription factor 3)
- PAFAH1B3 (platelet activating factor acetylhydrolase 1b catalytic subunit 3)
- POLR2I (RNA polymerase II subunit I)
- PRNP (prion protein (Kanno blood group))
- PTGDS (prostaglandin D2 synthase)
- SNRPD2 (small nuclear ribonucleoprotein D2 polypeptide)
- SPON1 (spondin 1)
- ST7 (suppression of tumorigenicity 7)
- TSPAN4 (tetraspanin 4)
- WFDC1 (WAP four-disulfide core domain 1)
- YWHAB (tyrosine 3-monooxygenase/tryptophan 5-monooxygenase activation protein beta)
